Set: CPC002 HCC515 24H-ly 303511-10.0
Species: Homo sapiens
Database: Enrichr library LINCS L1000 Chem Pert
Set type: genes differentially expressed after treatment with a drug or compound
Resource: https://clue.io/

Up-regulated or higher (51):
- ALB (albumin)
- ALDH3A2 (aldehyde dehydrogenase 3 family member A2)
- ALPG (alkaline phosphatase, germ cell)
- AMDHD2 (amidohydrolase domain containing 2)
- AMZ2 (archaelysin family metallopeptidase 2)
- ARMH3 (armadillo like helical domain containing 3)
- ASF1B (anti-silencing function 1B histone chaperone)
- ATP6V1D (ATPase H+ transporting V1 subunit D)
- ATP9A (ATPase phospholipid transporting 9A)
- C9orf40 (chromosome 9 open reading frame 40)
- CALM1 (calmodulin 1)
- CAPN9 (calpain 9)
- CASQ2 (calsequestrin 2)
- CD4 (CD4 molecule)
- CDC14B (cell division cycle 14B)
- CLTB (clathrin light chain B)
- COL4A3 (collagen type IV alpha 3 chain)
- DICER1 (dicer 1, ribonuclease III)
- DKFZP434A062 (uncharacterized LOC26102)
- DRD1 (dopamine receptor D1)
- DUSP11 (dual specificity phosphatase 11)
- EI24 (EI24 autophagy associated transmembrane protein)
- ESM1 (endothelial cell specific molecule 1)
- EXOC7 (exocyst complex component 7)
- GALNT3 (polypeptide N-acetylgalactosaminyltransferase 3)
- GPRASP3 (G protein-coupled receptor associated sorting protein family member 3)
- HDGFL3 (HDGF like 3)
- HEMK1 (HemK methyltransferase 1, mitochondrial release factors N(5)-glutamine)
- HRH3 (histamine receptor H3)
- HTR2C (5-hydroxytryptamine receptor 2C)
- HTR3A (5-hydroxytryptamine receptor 3A)
- HTRA1 (HtrA serine peptidase 1)
- IGHM (immunoglobulin heavy constant mu)
- IGSF3 (immunoglobulin superfamily member 3)
- IL16 (interleukin 16)
- ITGB1BP2 (integrin subunit beta 1 binding protein 2)
- ITIH3 (inter-alpha-trypsin inhibitor heavy chain 3)
- KBTBD11 (kelch repeat and BTB domain containing 11)
- LRFN4 (leucine rich repeat and fibronectin type III domain containing 4)
- MTFR1 (mitochondrial fission regulator 1)
- NRF1 (nuclear respiratory factor 1)
- OAT (ornithine aminotransferase)
- PACSIN3 (protein kinase C and casein kinase substrate in neurons 3)
- PAFAH1B3 (platelet activating factor acetylhydrolase 1b catalytic subunit 3)
- PKP3 (plakophilin 3)
- RIPOR1 (RHO family interacting cell polarization regulator 1)
- RPAP1 (RNA polymerase II associated protein 1)
- SPDEF (SAM pointed domain containing ETS transcription factor)
- TMEM8B (transmembrane protein 8B)
- TRIM13 (tripartite motif containing 13)
- TSR3 (TSR3 ribosome maturation factor)

Down-regulated or lower (90):
- IFNA2 (interferon alpha 2)
- SLC29A1 (solute carrier family 29 member 1 (Augustine blood group))
- SIKE1 (suppressor of IKBKE 1)
- XPNPEP1 (X-prolyl aminopeptidase 1)
- RFC5 (replication factor C subunit 5)
- CALU (calumenin)
- ALX3 (ALX homeobox 3)
- GATA3 (GATA binding protein 3)
- NPAS2 (neuronal PAS domain protein 2)
- TOX4 (TOX high mobility group box family member 4)
- ITGB5 (integrin subunit beta 5)
- OR2W1 (olfactory receptor family 2 subfamily W member 1)
- LILRB3 (leukocyte immunoglobulin like receptor B3)
- RPL18 (ribosomal protein L18)
- CCL17 (C-C motif chemokine ligand 17)
- IPO9 (importin 9)
- COPS7B (COP9 signalosome subunit 7B)
- GPATCH3 (G-patch domain containing 3)
- PPP2R5D (protein phosphatase 2 regulatory subunit B'delta)
- NENF (neudesin neurotrophic factor)
- MPP3 (MAGUK p55 scaffold protein 3)
- RFPL2 (ret finger protein like 2)
- HNRNPH2 (heterogeneous nuclear ribonucleoprotein H2)
- AKT1 (AKT serine/threonine kinase 1)
- MLN (motilin)
- ABCD3 (ATP binding cassette subfamily D member 3)
- PUM2 (pumilio RNA binding family member 2)
- SATB1 (SATB homeobox 1)
- ITSN1 (intersectin 1)
- RREB1 (ras responsive element binding protein 1)
- PTMA (prothymosin alpha)
- SERPINB13 (serpin family B member 13)
- CRY2 (cryptochrome circadian regulator 2)
- ABCE1 (ATP binding cassette subfamily E member 1)
- VEGFA (vascular endothelial growth factor A)
- ESR1 (estrogen receptor 1)
- SLC38A7 (solute carrier family 38 member 7)
- SOD2 (superoxide dismutase 2)
- PPP1CA (protein phosphatase 1 catalytic subunit alpha)
- SRC (SRC proto-oncogene, non-receptor tyrosine kinase)
- ADARB1 (adenosine deaminase RNA specific B1)
- TRAM2 (translocation associated membrane protein 2)
- DUSP26 (dual specificity phosphatase 26)
- HADH (hydroxyacyl-CoA dehydrogenase)
- LZTS1 (leucine zipper tumor suppressor 1)
- STAT5B (signal transducer and activator of transcription 5B)
- RPA1 (replication protein A1)
- CDV3 (CDV3 homolog)
- SMYD3 (SET and MYND domain containing 3)
- SOX11 (SRY-box transcription factor 11)
- MAP2K3 (mitogen-activated protein kinase kinase 3)
- CD164 (CD164 molecule)
- IFI44L (interferon induced protein 44 like)
- LINC00339 (long independently transcribed non-coding RNA 339)
- ANAPC5 (anaphase promoting complex subunit 5)
- MYC (MYC proto-oncogene, bHLH transcription factor)
- SLC3A2 (solute carrier family 3 member 2)
- ABHD2 (abhydrolase domain containing 2, acylglycerol lipase)
- KDELR2 (KDEL endoplasmic reticulum protein retention receptor 2)
- APEH (acylaminoacyl-peptide hydrolase)
- PPP1R14B (protein phosphatase 1 regulatory inhibitor subunit 14B)
- NTRK2 (neurotrophic receptor tyrosine kinase 2)
- ARHGEF18 (Rho/Rac guanine nucleotide exchange factor 18)
- C5 (complement C5)
- CHRNA6 (cholinergic receptor nicotinic alpha 6 subunit)
- KRT5 (keratin 5)
- DNAH9 (dynein axonemal heavy chain 9)
- JMJD7 (jumonji domain containing 7)
- SSTR3 (somatostatin receptor 3)
- PKLR (pyruvate kinase L/R)
- PIGH (phosphatidylinositol glycan anchor biosynthesis class H)
- DAXX (death domain associated protein)
- RIMS2 (regulating synaptic membrane exocytosis 2)
- HHEX (hematopoietically expressed homeobox)
- TIMM17B (translocase of inner mitochondrial membrane 17B)
- TG (thyroglobulin)
- TAF6 (TATA-box binding protein associated factor 6)
- PLXNA1 (plexin A1)
- SPINK2 (serine peptidase inhibitor Kazal type 2)
- CCNH (cyclin H)
- SPPL2B (signal peptide peptidase like 2B)
- KIAA0509
- RNASEH2A (ribonuclease H2 subunit A)
- ATG4A (autophagy related 4A cysteine peptidase)
- DR1 (down-regulator of transcription 1)
- SPDL1 (spindle apparatus coiled-coil protein 1)
- SLC22A1 (solute carrier family 22 member 1)
- KCNJ12 (potassium inwardly rectifying channel subfamily J member 12)
- ZNF468 (zinc finger protein 468)
- CHD3 (chromodomain helicase DNA binding protein 3)
